Organism: Homo sapiens
Source: Harmonizome dataset Tahoe Therapeutics Tahoe 100M Perturbation Atlas
Set type: drug perturbation
Association: gene-drug perturbation associations by differential expression of gene following drug perturbation
Measurement: gene expression by RNA-seq

Increased expression (100):
FN1 AKAP12 CAMK1D GRB10 ITPR1 STC1 PITPNC1 SDK1 ABCA1 AKAP13 IGFBP3 MTSS1 LOX AGAP1 APBB2 CD55 HIVEP2 SMAD3 TIMP1 SRGAP1 PDE4D ARHGAP5 NRG1 FAM20C TRIO
CDH13 TFPI2 DPYD NHS CLMP ANTXR2 DOCK5 WSB1 MAP4K4 TGM2 DIP2C PALM2AKAP2 ERO1A PTPN12 VEGFA COL7A1 MAGI2 MSRB3 JARID2 USP34 OXR1 IGF1R PTK2 ABTB2 MEF2A
MYO10 PYGL ITCH SERPINE2 NAV2 HNRNPA1 ATP13A3 GFPT2 MACF1 ITGA2 PMEPA1 RAI14 SLC5A3 TM4SF1 ESYT2 TMSB10 SCD OS9 APP RABGEF1 ZEB2 RAP1B ASAP1 SIPA1L1 EFNA5
ANKRD11 CEMIP ENO2 WWC2 LOXL2 GLCCI1 PSD3 SEPTIN9 PGK1 PPFIBP1 EEF2 PARD3 OXSR1 CTNNA1 AKT3 LRRFIP1 TRPS1 OSBPL8 EXT1 LTBP1 NR3C1 NPAS2 HIPK2 MINDY2 GREB1L

Decreased expression (100):
- HSP90B1 (heat shock protein 90 beta family member 1)
- NAMPT (nicotinamide phosphoribosyltransferase)
- GAPDH (glyceraldehyde-3-phosphate dehydrogenase)
- PDIA3 (protein disulfide isomerase family A member 3)
- MT2A (metallothionein 2A)
- MORF4L2 (mortality factor 4 like 2)
- RBMS3 (RNA binding motif single stranded interacting protein 3)
- ANKIB1 (ankyrin repeat and IBR domain containing 1)
- HSPA5 (heat shock protein family A (Hsp70) member 5)
- TFPI (tissue factor pathway inhibitor)
- PABPC1 (poly(A) binding protein cytoplasmic 1)
- MARCKS (myristoylated alanine rich protein kinase C substrate)
- DDIT3 (DNA damage inducible transcript 3)
- MON2 (MON2 regulator of endosome-to-Golgi trafficking)
- RBM39 (RNA binding motif protein 39)
- NCOA7 (nuclear receptor coactivator 7)
- GPC6 (glypican 6)
- BLZF1 (basic leucine zipper nuclear factor 1)
- COXFA4L3 (cytochrome c oxidase associated subunit FA4L3)
- CXCL8 (C-X-C motif chemokine ligand 8)
- NFKBIZ (NFKB inhibitor zeta)
- RPS6 (ribosomal protein S6)
- SEC31A (SEC31 homolog A, COPII component)
- STAT1 (signal transducer and activator of transcription 1)
- IER3 (immediate early response 3)
- FTL (ferritin light chain)
- PTGS2 (prostaglandin-endoperoxide synthase 2)
- DLG1 (discs large MAGUK scaffold protein 1)
- ARF4 (ARF GTPase 4)
- YBX1 (Y-box binding protein 1)
- DCBLD2 (discoidin, CUB and LCCL domain containing 2)
- RPL9 (ribosomal protein L9)
- TMEM263 (transmembrane protein 263)
- LRRC49 (leucine rich repeat containing 49)
- MAP1B (microtubule associated protein 1B)
- GOLGA4 (golgin A4)
- RPL12 (ribosomal protein L12)
- SCFD1 (sec1 family domain containing 1)
- MAP1LC3B (microtubule associated protein 1 light chain 3 beta)
- RPLP1 (ribosomal protein lateral stalk subunit P1)
- RPLP0 (ribosomal protein lateral stalk subunit P0)
- SON (SON DNA and RNA binding protein)
- RPS24 (ribosomal protein S24)
- IBTK (inhibitor of Bruton tyrosine kinase)
- RPL35A (ribosomal protein L35a)
- RAD51B (RAD51 paralog B)
- EIF1 (eukaryotic translation initiation factor 1)
- TMEM87A (transmembrane protein 87A)
- PLIN2 (perilipin 2)
- RPL19 (ribosomal protein L19)
- GCC2 (GRIP and coiled-coil domain containing 2)
- MLLT3 (MLLT3 super elongation complex subunit)
- FHIP1A (FHF complex subunit HOOK interacting protein 1A)
- RSRC2 (arginine and serine rich coiled-coil 2)
- GLIPR1 (GLI pathogenesis related 1)
- PLEKHA5 (pleckstrin homology domain containing A5)
- HSPD1 (heat shock protein family D (Hsp60) member 1)
- SEPTIN2 (septin 2)
- RPS25 (ribosomal protein S25)
- SEC24D (SEC24 homolog D, COPII component)
- PFN1 (profilin 1)
- H1-0 (H1.0 linker histone)
- RB1CC1 (RB1 inducible coiled-coil 1)
- RPS5 (ribosomal protein S5)
- ANXA1 (annexin A1)
- SRP54 (signal recognition particle 54)
- UBC (ubiquitin C)
- GOLGB1 (golgin B1)
- IARS1 (isoleucyl-tRNA synthetase 1)
- BABAM2 (BRISC and BRCA1 A complex member 2)
- DDX60 (DExD/H-box helicase 60)
- SLC38A1 (solute carrier family 38 member 1)
- ANKRD17 (ankyrin repeat domain 17)
- RPL34 (ribosomal protein L34)
- SUCO (SUN domain containing ossification factor)
- MBD5 (methyl-CpG binding domain protein 5)
- EIF2S2 (eukaryotic translation initiation factor 2 subunit beta)
- RTN4 (reticulon 4)
- TENT5A (terminal nucleotidyltransferase 5A)
- PTPRR (protein tyrosine phosphatase receptor type R)
- MRPS6 (mitochondrial ribosomal protein S6)
- CDKAL1 (CDKAL1 threonylcarbamoyladenosine tRNA methylthiotransferase)
- PDIA4 (protein disulfide isomerase family A member 4)
- RHOBTB3 (Rho related BTB domain containing 3)
- UGCG (UDP-glucose ceramide glucosyltransferase)
- TBC1D5 (TBC1 domain family member 5)
- CAPZA1 (capping actin protein of muscle Z-line subunit alpha 1)
- GTF2B (general transcription factor IIB)
- SLC38A2 (solute carrier family 38 member 2)
- ADAR (adenosine deaminase RNA specific)
- FKBP10 (FKBP prolyl isomerase 10)
- CLEC1B (C-type lectin domain family 1 member B)
- SKAP2 (src kinase associated phosphoprotein 2)
- PIK3C2A (phosphatidylinositol-4-phosphate 3-kinase catalytic subunit type 2 alpha)
- PMAIP1 (phorbol-12-myristate-13-acetate-induced protein 1)
- ZBTB43 (zinc finger and BTB domain containing 43)
- PRELID2 (PRELI domain containing 2)
- SEC22B (SEC22 homolog B, vesicle trafficking protein)
- TAX1BP1 (Tax1 binding protein 1)
- RPL23 (ribosomal protein L23)

Gene set: Voriconazole_NCI-H1792
Voriconazole perturbation in NCI-H1792 cell line (Tahoe Therapeutics)
